Perturbed factor: JUN (DataSet_01_172)
Species: Homo sapiens
Database: KnockTF
Method: differential expression after knockdown or knockout of a transcription factor or cofactor; direction is not given

Most changed genes, in the source's order (499):
RGS5, ADGRG6, CLCA2, CDH1, CPM, ARHGDIB, VDR, PADI2, CPA4, IL22RA2, IL7R, PDGFRL, SLC7A2, GFRA1, IFI44L, DDIT4L, ITM2A, ITGB8, HPD, NTRK2, SPX, PLEKHA6, RXFP1, SRGN, KRT7,
CCL5, MAL2, BMP6, CLIP4, PDE5A, TNFAIP6, DSP, CADM2, MX1, BRINP1, HHIP, TEK, TPD52L1, SULF2, CITED4, SEMA3D, MAP7, KCTD14, JAG1, TSLP, FGF1, NPNT, IL1RAP, TMC5, RAB3B,
SLC1A7, CARNMT1, APLN, PDE3A, EOMES, RSAD2, IFIT1, B3GALT5-AS1, VSIR, SCARA5, SLC9A6, KHDRBS3, KRT81, PDHX, CLDN11, SIRPD, S100A9, ADRA1D, NRXN3, SPHK1, PAWR, MILR1, PMAIP1, MATN2, PLSCR4,
IFIT3, TMEM229A, BIRC3, SCN9A, CDH10, GALNT1, CDK6, CHI3L1, INHBA, ZNF847P, GPR180, SAMD9L, DCP2, OAS3, RTL9, AKR1B10, FBXW10, CHST15, VCAN, EDN1, IGFBP2, ANKRD55, RCAN2, OGFRL1, EIF5A2,
SH2D4A, IFI44, XAF1, CXCL8, STAMBPL1, SLC46A3, KCNK2, CYP4V2, CCPG1, DSC2, CA12, CLDN12, CHAC1, MT1F, ADGRG1, AOX1, TUFT1, PSORS1C3, CPOX, ROR2, SERTAD4, GRAMD2B, BAIAP2L1, MIGA1, GYG2,
UBE2V2, CCDC190, SIRPG, NPR3, NR4A3, PGF, AGTR1, TBC1D5, FAM241A, SIRPB1, PADI3, TTC39B, OAS1, EPG5, ISM1, EVI2B, CELSR1, SLC1A3, EPHB2, ENPP1, EGR2, IL34, TGM2, FRRS1L, GEM,
NAV3, BRWD3, CXCL10, CCDC3, RIGI, CAVIN2, OR5P2, BAALC, AJUBA, UBE2L6, SVIP, ITGA4, DIO3, PRSS23, TLR3, NBN, SYDE2, EGR1, ARHGAP28, TNIK, GRIN2A, GNPNAT1, PTPRU, ADAMTS3, IL13RA2,
STAR, PODN, PSMB9, BDNF, CAV2, TMEM40, CCL2, APOL3, NUAK2, TAP1, TRNP1, TRIM16L, KLHL2, NAPG, CCBE1, LAMB3, B3GALT5, ADAMTS14, SLC41A2, USP18, GRIN2B, POMK, FAM89A, CCN1, SLC25A15,
KCNIP1, IGIP, ARHGEF28, C3, EPHX2, DPY19L3, MBOAT1, DNER, IFI30, FIGN, ARHGEF3, PAPPA, GALNT7, ELOVL4, ZFPM2, PTK2B, MIR1915HG, NIPA1, ELF3, FAM43A, CACNA2D1, WASHC4, DENND11, ABI3BP, OR6S1,
TAF9B, TMEM41B, SPCS3, TMTC3, BMERB1, MGAT4A, FRRS1, SPAG1, SLC2A11, ITGB3, PSG9, ANKRD2, BHMT2, NXNL2, OLFML2A, TMEM87B, PKIA, ONECUT2, DNAJC24, GLRB, PIGH, GRPR, ERCC2, CREB3L1, FGF2,
RAB18, KCTD12, GYPC, CHRNB4, DDAH1, MEX3B, ST8SIA6, AKAP5, SCOC, BMP4, MALT1, MAFB, TNFRSF19, PTPRJ, CDH2, AMOT, ARSD, VPS33A, CRIM1, CFAP418, NHLRC3, STEAP3, OSGIN2, GADD45B, TDO2,
SNORA41, FGF5, SLC35A5, NKX6-1, UHMK1, MIR154, SEMA6A, SUPT20HL2, DICER1, FBXW10B, PRICKLE1, EFHD1, ZDHHC2, ANOS1, ANKRD46, FLRT3, FHIP2A, TIAM2, TM4SF18, GCNT1, TWF1, TMEM243, PRKAG2, MTARC1, PDCD4,
PPP4R4, DNAJC1, JUN, EFR3A, CCNDBP1, TBC1D2, MEF2C, PTPRE, PI15, LOC100288814, VPS36, SAMHD1, DNAJB4, CD180, CCDC80, TLE3, CHAC2, LACTB, TIMP3, SLITRK6, ELL2, IFI27, OSTCP1, TAPBPL, IVNS1ABP,
CHPT1, RERG, RAB3IP, OLFML3, LOC732275, ERMP1, NID2, AGBL2, ABCC2, PSG5, ARSJ, MYLK, XYLT1, ABCC3, TENT5C, SERPINB8, PARP14, DOCK11, FAP, TTC13, PCMTD1, LGALS3BP, EVA1C, FAM167A-AS1, PSG7,
KLHDC1, LCLAT1, BAAT, PDGFRA, ACSS2, TFPI, LSAMP, XCL2, YPEL1, CCN2, ELOVL6, GPR173, TNS3, PCGF5, MIR622, OTUD4, DMXL2, TULP3, ATXN10, PARP9, ZNF141, SKIDA1, SEC24A, AKIRIN1, DNAJC3,
ARHGAP18, TMEM64, SERPINA3, UGCG, PLXNA2, THSD1, C9orf72, GAS6, KRT18, NPY4R, RNF138, PTGDS, TFPI2, MGST1, S1PR3, DGKE, ADAMTS1, SGK3, DTD2, P2RY2, SP140L, DGKD, DIO2, BST2, LOC644714,
REEP3, ADORA1, CD109, RNF217, IGFBP1, LRRN1, PSAT1, SH3BGRL2, SLC35F5, RIMS2, LYN, TXNIP, MAPK6, CLOCK, TMEM192, GNA14, ASAH2, MOK, SLC60A2, TAFA3, ABCB10, RALGPS2, SMARCA2, MME, GNG2,
HSD17B11, SLC2A3, ATPSCKMT, PIGB, QNG1, SATB1, CMTM3, CXCL6, RHOU, CHORDC1, SERPINB7, RASA2, ST8SIA4, PIK3CB, PHEX, RPS6KC1, IFIH1, GAS1, NEDD4, MPDZ, INIP, VTA1, ABCG2, PLEKHA8, C2CD2,
CXCL5, SNORD54, DENND1B, PARD3B, SLC38A6, NMI, LAMC2, CALCB, IRAK1BP1, FBXL17, GRB10, LRRCC1, ERAP1, NFATC2, ITGB5, CEMIP2, CNOT6, GFPT1, OR6B2, MERTK, HDDC2, PHTF2, APBB1IP, CCDC68, GSN,
HMCN1, SLC7A11, KRT8, CARD10, EPB41L4B, COMT, IGFBP3, CMPK2, TENT5B, ARL4C, SLC22A5, ME3, GPR174, MFSD2B, MX2, NR4A2, COMMD8, LIG4, DOCK9, PIK3C2A, NUDT7, ATG10, FOXN2, LOC728855
